# Renal Cell Carcinoma Kidney GSE69197

Organism: Homo sapiens
Source: Enrichr library RNA-Seq Disease Gene and Drug Signatures from GEO
Set type: genes differentially expressed between conditions of a GEO RNA-seq study
Resource: http://www.ncbi.nlm.nih.gov/geo/

Up-regulated or higher (496):
KIAA1328, SNRK, TRIP12, OSBPL11, FGA, CCDC88A, FSIP2, ENO1, VPS13D, NKTR, SPP1, BLTP1, TMSB4X, EGLN1, TARDBP, IGKC, PIK3R3, ATP2B4, LNPK, EML4, TOMM20, GNB1, RBBP4, GLUL, SETD5,
RCOR3, SF3B1, LAMC1, FRYL, CP, CEBPZ, SPARCL1, DCAF8, LRRC41, TNPO1, SFPQ, ACOT11, IGFBP5, EIF4G3, ERBIN, LPGAT1, DCAF6, MGAT4A, SETD2, FUBP1, FNBP1L, SYF2, CRYZ, GOLIM4, SNRNP200,
ARHGAP29, UBXN4, RBMS3, HSPA9, BOD1L1, ZBTB38, RP11-568K15, GBP1, VAMP4, USP24, HNRNPU, ATXN3, XRCC5, HNRNPA3, GOLGA4, ANKRD36B, CSDE1, FCGR2A, DDX18, DNAJC21, SMC4, NCKAP1, RPL22, DNTTIP2, ZNF326,
MAB21L3, SEC62, STK39, GBP4, EPB41, PKN2, RAP2B, LRP2, EIF3E, HNRNPD, SPATS2L, GCC2, GBP2, PTP4A2, GIGYF2, LUZP1, WIPF1, TPM3, SOAT1, AHSA2P, PARP8, DHX15, SLC3A1, BTF3L4, FMNL2,
GBP3, NASP, DAB2, EFCAB14, CDC42, SMARCA5, ITGA1, REL, COPA, RO60, FNDC3B, STARD7, TUT4, RHOA, MCL1, TRIM33, SSB, RPL26, HDLBP, CEP170, FRK, WASF2, SPTBN1, SOD2, ESM1,
MAP3K2, HNRNPR, INTU, RGS1, RIT1, NUCKS1, DPP4, ABL2, ANKRD36, RNF213, ENSA, FLNB, PDIA6, AHCTF1, ELK4, DOCK7, FOXJ3, MORC4, ANKRD17, SMAP2, ERRFI1, RGPD6, MIPOL1, SP140, PTPRG,
FILIP1L, ANP32E, TENT5C, NABP1, XPO1, RBM5, FRZB, ZEB2, RICTOR, CD84, SMARCC1, FCGR3A, ARID4B, ZNF638, SFT2D2, TNS1, ACBD3, ACTR2, FAT1, MCFD2, TTN, FAM241A, KLHL24, LYST, CTSS,
WWTR1, HNRNPK, NBEAL1, SLC16A1, CNN3, PTPN18, TMSB10, PRDM2, PUM2, CFH, TMF1, PHC3, ZZZ3, ZNHIT6, LAPTM4A, AKT3, CTTNBP2NL, HLA-DQA1, NRDC, RHEX, BDP1, RABGAP1L, INSIG2, ARPC5, EIF5B,
NDUFS2, CAPZA1, CDH6, TOR1AIP2, JCHAIN, ASTN2, SPEN, MAT2A, ANXA5, AGO3, TCEA3, CD47, PTMA, RANBP2, BIRC6, CDC42BPA, LRIG2, ACTR3, NPM1, TBL1XR1, RBPJ, U2SURP, THRAP3, HSP90AB1, TMEM59,
KHDC4, IK, EPAS1, CEP350, PTPRC, NEDD4, SLC4A7, UHMK1, RPS23, ORC4, NBPF10, KCTD3, UBR3, RNF115, RPL11, CTNNB1, PROS1, KDM3A, SKIL, KPNA5, FAM228B, PPP1CB, GPBP1, AC013461, MAN1A2,
ECHDC2, SPRY1, RPS8, PRRC2C, HSPD1, MIER1, PPP4R3B, NCEH1, DDI2, RAB13, P3H2, JAK1, CCDC14, CCNT2, SULT1C2, COL3A1, PRPF40A, PLEKHA3, VCAM1, KIF2A, TXNIP, IL6ST, CAP1, SEC31A, DOCK10,
BAZ2B, RBMS1, CRP, TIPARP, ZMYM4, PKP4, SRGAP2, NID1, WDR26, EEF1A1, STAT1, FSTL1, SRSF4, ENAH, PLOD2, SREK1, IFI16, RAB10, IRF2BP2, CD46, MERTK, GPBP1L1, S100A13, FAM13A, HPCAL1,
RLF, YBX1, TET2, USP33, TPM4, TGFBR2, SDCCAG8, SESTD1, LIFR, TLR2, FN1, RBM6, POU2F1, BMPR2, LRRK1, RABGGTB, NOTCH2, CYP2J2, SMG7, NRP2, RHOB, TSPAN1, TMEM45A, FGB, MAP4K4,
NUCLEOLIN, ASXL2, NUDT16, CDC73, SEC22B, F5, VCAN, NOTCH2NLA, HK2, RPS20, MBD5, ATP9B, AK2, ANXA4, CRIM1, PABPC4, USP48, PRPF38B, DNAJC10, PATJ, ANKRD36C, RASGRP3, PDE4DIP, RNPC3, TMEM131,
ADAR, NFIA, BMP2K, RASAL2, NIPBL, ANKRD36BP2, PARP14, ARL4C, TGOLN2, MBNL1, TPR, ADAMTSL3, DEGS1, WDFY3, UBR4, SRSF11, USO1, FTH1, LRRFIP1, ZNF644, ZRANB2, XRN1, SORT1, ATP13A3, SPAG17,
ARHGEF28, HNRNPA1, ARRDC3, TFPI, PTPN14, CCDC50, COX20, PRKAA2, HMCN1, RIF1, ADGRL2, FOSL2, BLOC1S6, ITGAV, ROCK2, WDR33, SLC40A1, INTS3, HSP90B1, NBPF9, ITPR1, RC3H1, PIK3R1, AFF1, UBAP2L,
UBE4B, GON4L, RAB7A, RPL5, ENPEP, AIDA, NBPF19, SP100, CLK1, RPAP2, UGT1A6, POGZ, CPLANE1, BHLHE40, CAMSAP2, AP3B1, IFI44, CXCR4, PDK1, NOPCHAP1, ITGA6, MAP4, SULT1B1, EIF2AK2, NFE2L2,
MACF1, SOS1, HNRNPDL, CENPF, LMOD1, KDM5B, SH3GLB1, AK4, KIDINS220, MAP1B, PSME4, MSN, HOOK1, ZBED6, IFI44L, SELENOP, SERBP1, TBC1D8B, MDM4, MORF4L1, ZBTB20, PUM1, PDIA3, ACAD11, SMC6,
CLASP1, USP34, CREG1, FBXO11, LPP, FGG, PDZK1, SERPINE2, KDR, MIA3, SNX27, DARS1, GOLGB1, RERE, EPS15, LGALS8, ODF2L, RAB1A, ALMS1, ASH1L, SRRM1, TASOR, IVNS1ABP, MTR, CD34,
GFPT1, COPB2, ZC3H11A, RALB, MYO1B, CFLAR, KIF1B, EHBP1, FYB1, UBE2D3, PPIG, HIPK1, MYSM1, RAB3GAP1, GNAI3, ACSL1, ITSN2, HP1BP3, EPRS1, PPP1R12B, PEA15

Down-regulated or lower (498):
ZNF385B, TMEM174, TMEM150C, SLC19A2, RP11-766F14, KCNG3, DNAJC19, AGMAT, LYPD8, CLCNKA, MYOZ2, GCSH, ATP5ME, NAT8B, SLC12A1, PCOLCE2, PPM1K, IGSF10, LSM3, COXFA4, CTH, ANXA3, BTC, NIPAL1, G3BP2,
HRG, CEP15, GLS, MT-CO2, TLCD4, GFM1, UPK1B, SCN2A, ARF4, MELTF, PLS1, RBM47, COL4A4, TMA7, PLD5, OCIAD1, GATA2, PTPN13, C2orf15, MECOM, CRIPTO, ANKRD45, THRB, BMPR1B, MUC4,
SUSD4, NDUFS6, VDAC2, SUCNR1, GCSAM, FYB2, HGD, ITGB6, UGT1A7, UCHL1, LRRC2, HPGD, MYO3B, AGTR1, PTPN4, SGMS2, BTG2, OCLN, CLSTN2, SLC9C1, CLDN19, NDUFB3, HIBCH, MAP9, SCOC,
MTRNR2L1, HACD2, C7, ASPNAT, CASR, ARPP21, LRRIQ3, CYP51A1, FRAS1, MRPL47, SLC5A12, RP13-644M16, ACY1, ADH5, RAP1GAP, DYNLT2B, NPY1R, CFAP57, RANBP3L, UGT2B7, NDNF, ERBB4, MTCO1P12, TRNP1, NTNG1,
PGCKA1, PIGK, FMN2, SDHD, BCHE, MTATP6P1, GPR155, KBTBD12, RAB29, GRB14, COLEC11, REN, RAB3B, ALDH9A1, BBS12, MT-ATP6, APOD, BDH1, IRX2, PDHB, OSBPL6, IL33R, FETUB, SUCLG2, SLC25A33,
CHDH, FCAMR, RASL11B, ATP1B1, LAMTOR3, MOB1B, ZYG11A, PCDH10, GLRB, KLF15, H2BC21, CPN2, KIF9, CR2, PDE1A, KIT, ACOX2, STX18, SLC9A3, TAPT1, HADH, FAM169A, ALDH1L1, SLC8A1, UNC50,
MAGEF1, GAD1, SLC22A13, MT1G, GK, SLC15A2, GBA3, FNIP2, PIGR, ACADM, NPY5R, ADRA2C, SCN7A, CLNK, MTATP8P1, NUDT4, ECRG4, CLDN16, MT-ND1, NEGR1, FAM47E, MST1L, FMO5, SLC26A9, TSPAN2,
RAB25, NDUFS1, LYPD6, LONRF2, SCD5, ATP6V1B1, KLHL8, COX7A2, GLDC, ADH1C, AOX1, DIRAS3, C1orf226, CYP4A11, GPM6A, ACP3, SLC60A1, SEMA5A, KRT15, SPCS1, SRP9, NAP1L5, MSMO1, USP53, CFHR1,
NPHS2, ENPP6, PSAT1, PRLR, ATP5MC3, BDH2, MRPL33, ETNPPL, COL6A4P2, MTHFD2L, GNPDA2, HMGCS2, FMO1, SLC2A9, GPR27, ARHGAP24, SLIT2, PBX1, UGT8, CDKL2, SEMA3B, HIGD1A, IGFBP2, SH3D19, SLC25A4,
STK32B, HHIP, HOXD8, ZCWPW2, FGFR3, KNG1, PTX3, TXN, MRPL1, PCDH7, CACNB4, TMEM128, PRDM16, GRAMD1C, ATP6V1G3, CCDC181, SELENBP1, SLC6A19, IL17RD, ATP1A1, PAPPA2, PTH1R, TGFBR3, GUF1, MRFAP1L1,
MTCO3P12, DNER, CWH43, CNTN3, ITM2C, UGT2A1, NKIRAS1, FGF12, HYAL1, EGF, PLA2R1, MAL, TCAIM, EIF1AX, ADH1B, GALNT3, ILDR1, NAALADL2, MT-CYB, KCTD8, AGXT2, HADHB, ATP1B3, ENOPH1, TACSTD2,
SUCLG1, PFKFB2, MT-ATP8, MT-CO1, CLCNKB, ALB, S100A2, EIF5A2, RTN4, CYS1, SF3B6, SLC19A3, CCDC158, F3, MOGAT1, ETFDH, CYP4V2, DPH3, TMED11P, HSPE1, ADH6, NOS1AP, PLCXD3, LGI2, GMNC,
SMIM20, TRAM1L1, ATP6V1A, IL17RB, MTTP, SOWAHB, GPAT3, PSMA2, C3orf85, TFCP2L1, RNF11, VTI1B, ATP5F1A, CCN1, C3orf52, BHMT, ZMYND12, VTCN1, ANK2, TVP23A, ADAMTS16, ESRRG, B3GALNT1, COMMD8, BSND,
MTND1P23, CMYA5, DIO1, LNX1, ARHGEF26, PPARGC1A, TAGLN3, NSUN7, WLS, ATP6V1C2, HES1, F11, VAV3, MT1X, ARHGEF38, HPCAL4, MTCO2P12, IGSF11, CCSER1, ACVR1C, TBC1D1, LSM6, SLC25A20, MFAP3L, MRPS18C,
AFM, VSNL1, SLC30A9, SLC23A3, SLC39A8, BST1, FAM89A, UMOD, MBOAT2, RIOX2, TNNT2, ZBED11, NR4A2, RP11-572P18, PCK1, GC, LYPLAL1, MME, AMACR, BRINP3, ANAPC13, MTRNR2L8, CNTN4, ZNF518B, AKIRIN1,
RNF212, NDST3, SLC9A4, MYCN, NUAK2, KCNJ10, PRMT6, MORN2, PDZRN3, ENAM, IGFBP7, UGT2B11, JADE1, MAIP1, ST6GAL1, RWDD4, APELA, ITLN1, MTND2P23, TMEM207, EXOC3, PCCB, GCSHP5, CBR4, LANCL1,
NECTIN4, FGF2, SYN2, PDGFRA, PROM2, PARM1, PFN2, NPNT, OXCT1, AFP, LRPAP1, ERVMER34-1, HAO2, SMIM14, PID1, FABP1, KCTD6, ARLN, VEPH1, EIF1B, MTND2P28, COX7A2L, TMEM33, EFHD1, SLC34A2,
PROM1, CMBL, COPS4, CXCL8, DPT, SHISA3, SLC26A6, PLCL1, MARVELD2, PGAP1, EMCN, G0S2, GPD1L, TMEM184C, GULP1, QDPR, DRC11, TNNI3K, SLC4A4, RNF150, CPS1, AP1AR, KCNMB2, UPP2, GSTM3,
ALLC, RP5-875O13, FMO4, HOMER1, DNASE1L3, ALDH4A1, CDKN2AIP, CDH9, PADI2, C1QTNF7, DBT, C1orf116, LSAMP, TENM3, PROX1, TBC1D9, MT-ND2, TRIM2, SOWAHC, MAN1C1, COBLL1, RPL5P14, MCOLN3, EPCAM, PYURF,
MLF1, TRMT10C, CYP1B1, GDF7, GRPEL1, EHHADH, ADIPOQ, CRHBP, GABRA2, STAP1, ANGPTL1, MRFAP1, CDS1, SYT14, NR3C2, GRHL1, LYPD6B, SLC9A2, GTF2A1L, NDUFB5, USP46, PTGS2, DDIT4L

Study: GSE69197
